Organism: Homo sapiens
Source: Harmonizome dataset Carcinogenome Chemical Perturbation Carcinogenicity Signatures
Set type: small molecule perturbation
Association: gene-small molecule perturbation associations by differential expression of gene following small molecule perturbation
Measurement: gene expression by L1000 assay

Increased expression (451):
HMOX1, INPP1, VAT1, CTSL, FHL2, CEMIP2, TIPARP, TOMM34, DRAP1, SQOR, PPARG, IL4R, TXNRD1, CDPF1, FOSL1, ZFP36, FAH, NANOS3, SQSTM1, ALAS1, TRIB1, IER3, MAP7D1, PELO, REXO2,
RAP1GAP, EMC7, SERPINE1, H2BC21, ADGRE5, NUDT9, RAB11FIP5, GRB10, P4HTM, ITGA5, STAT4, CYTH1, CSRNP2, C2CD2, KEAP1, XPNPEP1, TRIB3, RAB11A, NCKAP1, LIF, CDCP1, GNAI1, ABHD4, CHN1, HARS1,
TRIM16, TCN2, PSMD2, PROCR, SPSB1, PCDHGA5, PDCD6IP, MIDEAS, EBNA1BP2, DUSP5, MBD1, HSD17B11, JUN, TERF2IP, BLCAP, TRIP4, AMPD2, WDR13, PHC2, ABCC4, TNFRSF1A, NECAP2, ZMIZ1, S100A11, MVP,
EIF6, ELAC2, QSOX1, GDI1, NACC2, C5AR1, BECN1, TACC2, ACVR1, EPN2, DYNC1LI1, RNF25, CABYR, TM4SF1, BAX, GBE1, MAPK13, STX1A, STUB1, MGLL, SH3GLB1, PIP5K1C, STX4, RALB, CDS2,
SLCO2A1, AKR1B1, EFL1, SPG21, RRAGD, UPP1, PFKP, NCOA6, DLST, ELOVL1, WBP1L, TP53I3, SLC39A1, KLHL21, MMRN2, EHD4, H2BC12, STAT6, B4GALT5, RAB9A, SFXN3, ALDH3A1, TRPV2, TSPO, ATP6V0E1,
YARS1, SERPINB6, MSX2, BCR, GALNT14, OGDH, RCN1, RPS6KA2, KIF3C, DHRS7, GCLM, CAVIN1, TTLL12, SLC25A24, RHOF, GAK, PFKM, CHST7, RHOC, MEAK7, ATP1B3, EIF5A2, PDE2A, ADAM9, LOC102724023,
NPTX2, HTATIP2, LRP10, RRAGC, WARS2, KCNK1, WARS1, H2AC19, CDC25B, LRRK1, AOC2, CIB1, IFT57, DDX27, THBD, GUCY1A1, PLEKHB2, SMNDC1, PRSS2, HS3ST2, ID1, PRSS3, SNX11, CYFIP1, LRPAP1,
STN1, BCL10, PNPLA6, MYOF, RABGEF1, ADGRF5, FASTKD5, UGT1A10, DNMBP, ADAR, MBOAT7, TSLIG3A, RNF4, ADM, PJA1, HSPA12A, NCF2, MAN2B2, RNF111, MMP3, VWF, AGPAT4, ABCC1, FXYD5, UBE2Q1,
RNF19B, CAVIN3, PRKCD, GHITM, MAEA, KLF2, TMEM127, RPP25, ZFAND5, UGDH, GARS1, IDH3B, FCGR3B, ARHGAP12, DYNC1H1, PSMB10, PRCC, TNIP2, POGK, NDUFAF1, ZNF165, PTGIR, ACOT9, HBEGF, HECTD3,
PLPP2, GATAD2A, KIFBP, CHMP1A, PLAUR, MINDY3, EXOSC10, RBCK1, TNPO1, DDRGK1, NOP10, DPY19L1, TUBAL3, ETS2, DCTN1, TRAPPC12, RTN4, ARHGAP29, LHFPL2, CRISPLD2, ERG, SH3BGRL3, RAB3B, ZDHHC7, CTSZ,
ID2, CCL14, UBA1, TIE1, GGT5, H3-4, RAB5B, SHB, GOLM1, GGTLC1, MRC1, UPK1A, NQO1, BCAN, ACTR1A, NMNAT2, ISG20, EXOC1, TFE3, CRHBP, UBR7, DUSP6, CDR2L, HABP4, CLIP4,
RAI14, ABL2, SMURF2, TNFAIP8L2-SCNM1, AREG, UCHL1, YY1AP1, TUT7, VLDLR, SF3B2, FEM1C, MAPK7, GLRX2, ASPH, SLC7A7, PTPRN, EPHA2, PSMD13, NOP14, SUPT5H, SRC, ABLIM3, HMOX2, DOCK1, SLC25A28,
NPC1, H2AC7, DUSP11, YEATS2, GPKOW, CTSA, ZNF274, ARL14, TTC4, STYK1, CREM, GAREM1, SMURF1, OLAH, SAMSN1, SF3B4, WIPF2, AKAP12, PRR13, TIMP1, TRIP10, MAP2K1, SLC16A5, RANGRF, LTBR,
LOC128966597, ELF4, DPF2, SMAD7, SRPX, ADORA2B, AK5, PHLDA2, CAB39, CASKIN2, TSKU, KCMF1, ZKSCAN2, MSTO1, FAM168B, MSN, LRRC42, TLN1, IL15RA, HAS2, PHF20L1, NECAB2, HSD17B14, WNT5B, SDF2,
QRICH1, NABP1, LRFN4, CH25H, TNFRSF21, WWC1, UBQLN2, INPP4B, PARP6, RHOG, PANX1, BZW2, SCG5, SLC67A1, DNAJB4, EPAS1, MTX1, EGFR, CCL21, MCCC1, VPS35L, VPS37B, SMAGP, TTLL7, GPR137B,
AHSA1, FAM50A, MYH9, CCDC86, RHBDF1, DHRS9, SNAP91, MLPH, TSC22D1, PIAS3, HLX, RAB5C, ENTREP3, HOPX, IER5, ARMH3, PDGFA, LDHB, PTPN20, CARS1, TRIP12, ATP9A, SOCS2, HADHB, TRIM36,
PEX13, G0S2, RUSC2, CCNDBP1, CHST15, HERC2, USH1C, FKBP1C, NSFL1C, MACIR, GATA6, PI4KB, WWC3, AP1S1, SLC22A17, PFKFB3, TOR4A, TNPO3, THAP4, GREM1, CAMK1D, CRYBG3, MNT, GNRH1, IL2RA,
SARS1, IL13RA2, LYVE1, HPSE, EIF2B5, SMAD3, GMFG, PMAIP1, TRIM13, BCAR3, VAC14, ADIRF, LDOC1, TUBA4A, RTCA, FAM110B, ZFYVE26, NOTCH2NLB, GYG1, TAC1, CSGALNACT2, CLK3, MTMR11, EPB41L3, PTPRT,
ANGPTL2

Decreased expression (852):
PECR, APOA2, APOH, C5, CCNA2, FBF1, ASPM, LBR, KIF15, KIF20A, EZH2, CCNB2, CCNB1, CDK1, TOP2A, BIRC5, STMN1, DLGAP5, HADH, PROM1, CENPE, CDC20, H2AZ2, PLK1, KLHDC2,
ASF1B, MCM3, CDC45, HMMR, HMGA2, TPX2, NUSAP1, DHFR, A1CF, TRMT5, KIF4A, RFC3, C3, AHSG, ITIH2, MCM10, TF, GINS2, RFC4, MYBL2, SLC17A2, PTTG1, SESN1, RPIA, ALAD,
SERPIND1, NUDT1, PRC1, B4GAT1, UBE2C, NDC80, KIF11, MXD3, NIPSNAP1, HMGN2, HMGB2, SERPINA4, PDLIM1, NUP85, HMGCR, PIMREG, AMBP, CENPA, ATAD2, MCM7, BRCA1, ADH6, HPR, APOC3, NCAPG2,
TTK, KIF22, APOA1, CENPM, EPB41L2, S100B, COG7, SERPINF2, OIP5, MIS18A, CPB2, SERPINA7, CHAF1B, GLUL, APOM, LIPC, PAH, RPS4Y1, MCM5, KHK, ALDH7A1, NLRP4, NNT, SDC2, AURKB,
RACGAP1, FDFT1, CEP192, TMEM97, PIPOX, NCAPD2, FEN1, RPA3, CDCA3, CDC25C, SERPINF1, POLA2, SLC37A4, MAD2L1, PAGR1, SPC25, TDP1, HAT1, VRK1, FABP1, AGXT, PROS1, MTTP, HSD17B8, ITIH3,
DMAC2L, ABCG5, EPHX2, FANCC, S100A1, TRIP13, FGA, ZWINT, DHPS, HSPD1, ACSM5, ASGR1, F7, KAT8, TROAP, SLC25A13, GDPD5, HSPB2, MKI67, CFHR3, RRM1, LGR5, ALG6, NCAPH, CHAF1A,
UXT, CKAP5, PYGL, EHHADH, PBK, SERPINC1, CASP8AP2, RRM2, FGL1, NUP107, MAP4K4, CDKN3, DAAM1, SLC30A10, CFI, FANCI, CKAP2, HAUS4, CARHSP1, TM7SF2, GPHN, ISOC1, CCL16, SPAG5, PM20D1,
KIF18B, APOB, E2F1, KIFC1, AKR1D1, NEK2, DCAF11, KCNK10, CDT1, SRP9, BLM, POLR1A, ZNF26, MCM6, POLD1, EXO1, UGT2B10, ASGR2, SERPINA10, WDR5B, OCEL1, GYG2, HLTF, MSH5, SUZ12,
RAB33B, IGFLR1, MSH2, ADH5, ORM2, BUB1B, CDO1, HIRIP3, GINS1, PROX1, SULT2A1, NR2F6, BORA, CKS1B, NUP210, PGM1, SAA4, CENPU, SLC2A2, SOAT2, CHL1, H2AX, IDH2, ANG, DDX51,
SCARA3, PCLAF, SNRPA, CYP7A1, HNMT, ZNRF2, RHBG, NUBPL, MBNL3, CELSR2, DUSP9, HPD, TKFC, CCDC15, ERI2, RBMX, ABCA7, ALDH5A1, CDK2, FAM8A1, RBBP7, DHRS1, XRCC1, EVL, SLC10A1,
DTL, SIVA1, AMT, HJURP, TARBP1, TEDC2, HBQ1, CNTRL, TMEM168, ARB2A, LDLRAD4, PBLD, FTCD, APOC2, RAB4A, MCM4, USP21, PCNA, SERPINA5, CDCA8, CYP4F12, SLC7A9, FANCA, BIN2, NREP,
SDK2, YEATS4, VAV3, ORM1, RMI1, RTL10, KIF14, SLC25A10, CBR4, NPTXR, LCAT, OSGEPL1, MKS1, ZIC1, SHMT1, MVD, PLK4, AKR7A2, FOXM1, SLC25A1, HMGN1, CADM4, PHB2, AAAS, PRR3,
ELOVL2, C4BPB, FCHSD2, USP1, RNF130, CCNB1IP1, ACAD10, B4GALT6, CPNE2, SARS2, GCDH, C8A, FANCG, NASP, PGAP2, MREG, MAT1A, TUBD1, DECR2, LIME1, DONSON, DSCC1, ZBTB14, TMPO, NUDT13,
PSME2, ASPSCR1, TK1, RFXAP, HP1BP3, NAB1, FKBP3, SLC27A2, IGF2, ADI1, PSMA3, THOC1, GALK1, AUNIP, DBNDD1, CEP63, PEG3, PIK3R4, NUP155, CYP4F2, KNG1, TTPA, ERBB3, GTSE1, SLC22A7,
IBSP, MGMT, SERPINA3, PNPLA3, RGN, DEK, ARID3A, GGH, AVPR1B, FBXO9, MPHOSPH9, ANGPTL8, CHIC2, PCNT, MATK, IARS2, MYLK, NUDT3, SNX10, MBL2, MMUT, ACAP1, CCDC170, PHF10, OARD1,
CFAP20, PTCD3, NMD3, GAS2, MNS1, THEM6, ENOPH1, CRTAM, PKLR, TMBIM4, UBE2G2, NUP37, CIDEB, CENPF, SERPINA6, OGFOD3, IGFALS, CDKN2C, CDCA4, SRSF3, GJB1, HOXC8, C2CD5, SERGEF, GCAT,
GPR18, PATZ1, FBXO5, GLO1, SIRT5, CDC6, APBA1, GAMT, LMNB1, CNPY3, KANSL1, FGB, UFM1, CHRNB1, PJA2, FAAP100, NARS2, MRS2, TTC13, E2F8, GPC3, MRPL39, GRIP2, LOC107985101, FRAT1,
PPP2R3B, PTPRZ1, PPT2, VRTN, CBFA2T3, CEP76, EIF2S3, IGFBP2, PSME1, PSTPIP1, PFKFB1, TM4SF5, H1-10, GCHFR, SLC27A5, SLC25A40, BPHL, PCYT2, ANKZF1, TTF2, GRAP2, DUT, PACSIN3, FBXO31, UCHL5,
RTRAF, PDE3B, TMEM258, ATP5PF, DMD, ITPR2, RNASE4, OTC, HIBCH, RNF138, HMGCS1, SCFD1, SNRPD3, LSM4, MSH6, ALDH4A1, CHRNA2, ZXDC, AGMAT, C4BPA, PIGN, POLA1, MYCBP, PAXIP1, UNC119,
DCXR, CFAP410, MCRS1, PAAF1, GBA3, CPED1, FASTK, SEPTIN6, GLDC, TLE1, KPTN, STARD13, PNN, LANCL1, ANAPC1, ARMC6, ZSCAN2, ST3GAL6, WDR70, DENND1C, TMEM242, FRS2, CA5A, GABRD, DEPDC1,
PRKAG1, ALG8, PSMG2, IL16, KDM1A, GDF7, NUDT18, SNRNP40, KNTC1, C1QTNF3, PRUNE1, RNF122, ALG12, NIPBL, RMND5A, UPB1, PURA, LIN7C, ARHGAP4, CEBPA, GFRA1, POLR2G, SNRNP25, RABL3, SAC3D1,
TOMM6, BBC3, TIMELESS, SGPP1, FKTN, TMEM14B, CBX3, VIL1, FAM169A, ETNPPL, NUP205, DBF4, PROZ, POLE2, CLIC3, PCM1, F9, MAK16, DHTKD1, XPO7, DIXDC1, PRODH2, PAGE4, LRRC61, ASRGL1,
YIF1A, SLC43A1, LSM6, SMC3, ZNF266, REV3L, UGGT1, PRPF39, CBX8, KYAT1, ZBTB25, SEMA4G, CEP43, DNA2, GGA2, VTN, TADA2A, PSMC3, RANBP1, TYW1, ASPA, EIF5, L2HGDH, UCP2, ATF7IP2,
CFHR5, CENPN, POLR1F, ANP32E, MYZAP, ALS2CL, CDH2, FADS2, MRPS7, DCP2, BEST1, CLCC1, SLC38A3, SPDL1, NAE1, HACL2, COX16, CNPY3-GNMT, TTR, ZNF318, POLE, FN3KRP, ZNF813, CASP3, CEBPD,
NCAPD3, DET1, TMX1, SCCPDH, STX10, MACROH2A2, SDHAF1, TTC31, IL1RAP, NAA40, INO80D, AGGF1, ABCD3, NSMCE4A, CCNF, TOMM20, UBA2, CD1C, TNNI2, CES3, CXCR3, HGFAC, ECM2, LYRM4, KNOP1,
PDS5B, CA14, NOL11, ANAPC15, TRDMT1, PARD6A, TRAPPC8, LAX1, BIRC2, MECR, CEP57, KPNA2, CKB, SULT1E1, GMDS, NEMF, RFC2, OPA3, NFYB, CRKL, BARD1, SMIM8, NR1I3, PTCRA, JARID2,
GATM, CETN2, TIA1, ACOX2, RNF123, APOF, ZNF428, RDH16, NAGA, TUBGCP4, DNAJC9, RHOT1, POLK, CD2, DARS2, ARHGAP5, PCMTD2, DCK, SNX5, CYP3A43, DUX4, WEE1, PON1, EIF2AK1, PPM1H,
HGH1, FUZ, SARDH, CYP27A1, GATA4, KLHL27, CD7, CER1, FAM114A2, MS4A6A, ANKRD49, SLC17A4, TFR2, CADM1, HDHD3, HAAO, RPL34, ZNF184, SEH1L, DDC, DMXL1, DNM1L, QPRT, RAD51AP1, BBS10,
RAD51C, NAIP, ZKSCAN1, STAT3, ZMYM1, HACD3, AGPAT3, ALG11, COL2A1, GPAA1, DNMT3B, COQ8A, ABCC6, HAMP, AP1AR, CPVL, PPM1D, MASP2, ZNF443, ZNF529, SRRM1, TRMT11, ACSF2, WDR59, PMP2,
ETV4, KHNYN, ABCG4, ZNF384, ZNF134, CD99, SSX2IP, MPHOSPH10, CDC23, LTN1, RPL3, SLC2A9, ZNF571, UNG, RPS11, RBBP8, ABAT, CRLF3, MAPK6, IFNA13, PAFAH1B3, RNF208, MATR3, UBXN8, HSD17B7,
ASH2L, PDZK1, COBLL1, CNNM3, LY9, EXOSC8, PLG, LYZ, SMARCD2, HPX, ACSS3, NEUROD1, SEC23A, AGPAT5, NDP, TMEM260, RPS6KA3, ZNF10, IFT88, MAP4K1, GSTA4, IL17RB, GPS1, ZNF83, AK4,
HAO2, PDE6G, GNG7, CD82, SPRY2, GLT8D1, CLASRP, IFITM3, TMED7, STX17, KLHL26, TXNDC5, OSBP2, TBC1D9, U2SURP, AP1S2, HELLS, SINHCAF, OR7C2, SPOUT1, SMARCA1, COPB2, CHRNA9, AIMP1, LGMN,
NAA15, GLRX5, CHI3L2, PNRC1, NUP54, FIRRM, IPO5, SAMD14, LOC112694756, NUP133, GMCL1, TRIM24, LRIG3, HACD2, CP, MMP11, CSE1L, COL9A3, NLGN4Y, MSH3, LRP5, CYP3A4, GARRE1, LRIG1, NFYA,
ATAD5, CLIC4, DAO, SMC4, DHX40, GPLD1, PLP1, NUDT15, PPIG, MADCAM1, WDR76, NUCKS1, BCL7C, SLC2A10, CCR5, CHURC1-FNTB, TRAT1, GEMIN2, F2R, WDR62, ELAC1, PDK2, MCCC2, EFEMP2, ITGB2,
TBC1D31, RAMP1

Set: CRCGN015_HEPG2_48H:A07
potassium 1h-indol-3-yl sulfate 104.28 um perturbation at 48 h in HEPG2 (Carcinogenome)
